CA-50-SD02_10uM
Homo sapiens, Harmonizome dataset NIBR DRUG-seq U2OS MoA Box Gene Expression Profiles

Dose=10uM, Propentofylline, Adenosine Reuptake Inhibitors targeting SLC29A1, SLC29A2, SLC29A3, SLC29A4 (Novartis, 4938)

Link: https://pubchem.ncbi.nlm.nih.gov/compound/4938
Set type: drug perturbation
Association: gene-drug perturbation associations by differential expression of gene following drug perturbation
Measurement: gene expression by RNA-seq

Increased expression (5):
TGM2 MT2A RNF145 HDAC5 MYL2

Decreased expression (7):
FDFT1, ERG28, FKBP9, ACTG1, MSMO1, SCD, NUPR1
